# Epirubicin (hydrochloride)_NCI-H460

Organism: Homo sapiens
Source: Harmonizome dataset Tahoe Therapeutics Tahoe 100M Perturbation Atlas
Set type: drug perturbation
Association: gene-drug perturbation associations by differential expression of gene following drug perturbation
Measurement: gene expression by RNA-seq

Epirubicin (hydrochloride) perturbation in NCI-H460 cell line (Tahoe Therapeutics)

Increased expression (100):
- MDM2 (MDM2 proto-oncogene)
- POLR2A (RNA polymerase II subunit A)
- NUCKS1 (nuclear casein kinase and cyclin dependent kinase substrate 1)
- ARID4B (AT-rich interaction domain 4B)
- RPS6 (ribosomal protein S6)
- NAP1L1 (nucleosome assembly protein 1 like 1)
- RPS12 (ribosomal protein S12)
- PCBP2 (poly(rC) binding protein 2)
- TMSB10 (thymosin beta 10)
- B2M (beta-2-microglobulin)
- KDM6A (lysine demethylase 6A)
- FTL (ferritin light chain)
- GPHN (gephyrin)
- HLA-A (major histocompatibility complex, class I, A)
- RPL37A (ribosomal protein L37a)
- RPS19 (ribosomal protein S19)
- FLNA (filamin A)
- PRPF40A (pre-mRNA processing factor 40A)
- GNAS (GNAS complex locus)
- PTPRG (protein tyrosine phosphatase receptor type G)
- EIF4A1 (eukaryotic translation initiation factor 4A1)
- REV3L (REV3 like, DNA directed polymerase zeta catalytic subunit)
- TPI1 (triosephosphate isomerase 1)
- SRPK2 (SRSF protein kinase 2)
- WSB1 (WD repeat and SOCS box containing 1)
- TOP1 (DNA topoisomerase I)
- PABPC1 (poly(A) binding protein cytoplasmic 1)
- MAST4 (microtubule associated serine/threonine kinase family member 4)
- CD46 (CD46 molecule)
- FBXO22 (F-box protein 22)
- DDX5 (DEAD-box helicase 5)
- HSP90AA1 (heat shock protein 90 alpha family class A member 1)
- NTN1 (netrin 1)
- POLH (DNA polymerase eta)
- CSNK1G1 (casein kinase 1 gamma 1)
- RPS2 (ribosomal protein S2)
- YBX1 (Y-box binding protein 1)
- RPS4X (ribosomal protein S4 X-linked)
- PTMA (prothymosin alpha)
- P4HA1 (prolyl 4-hydroxylase subunit alpha 1)
- FUS (FUS DNA/RNA binding protein)
- CAMTA1 (calmodulin binding transcription activator 1)
- TIGAR (TP53 induced glycolysis regulatory phosphatase)
- TPT1 (tumor protein, translationally-controlled 1)
- RPL9 (ribosomal protein L9)
- PKM (pyruvate kinase M1/2)
- APAF1 (apoptotic peptidase activating factor 1)
- CCNL1 (cyclin L1)
- YBX3 (Y-box binding protein 3)
- ABTB2 (ankyrin repeat and BTB domain containing 2)
- ASTN2 (astrotactin 2)
- TNFRSF10B (TNF receptor superfamily member 10b)
- E2F7 (E2F transcription factor 7)
- SFTPA2 (surfactant protein A2)
- AK1 (adenylate kinase 1)
- TPM3 (tropomyosin 3)
- HLA-B (major histocompatibility complex, class I, B)
- MLEC (malectin)
- RRM2B (ribonucleotide reductase regulatory TP53 inducible subunit M2B)
- GLS2 (glutaminase 2)
- NOPCHAP1 (NOP protein chaperone 1)
- RPS21 (ribosomal protein S21)
- HSP90AB1 (heat shock protein 90 alpha family class B member 1)
- LMNA (lamin A/C)
- XPR1 (xenotropic and polytropic retrovirus receptor 1)
- BAZ1A (bromodomain adjacent to zinc finger domain 1A)
- RPLP2 (ribosomal protein lateral stalk subunit P2)
- CASK (calcium/calmodulin dependent serine protein kinase)
- SLC25A5 (solute carrier family 25 member 5)
- ATP5F1B (ATP synthase F1 subunit beta)
- RBPJ (recombination signal binding protein for immunoglobulin kappa J region)
- PA2G4 (proliferation-associated 2G4)
- UBASH3B (ubiquitin associated and SH3 domain containing B)
- ARL6IP1 (ARL6 interacting reticulophagy regulator 1)
- EIF1 (eukaryotic translation initiation factor 1)
- OGA (O-GlcNAcase)
- SLC5A3 (solute carrier family 5 member 3)
- PNN (pinin, desmosome associated protein)
- HELZ (helicase with zinc finger)
- LARGE1 (LARGE xylosyl- and glucuronyltransferase 1)
- PIK3C2A (phosphatidylinositol-4-phosphate 3-kinase catalytic subunit type 2 alpha)
- ASCC3 (activating signal cointegrator 1 complex subunit 3)
- RPS3 (ribosomal protein S3)
- TLE4 (TLE family member 4, transcriptional corepressor)
- NSUN6 (NOP2/Sun RNA methyltransferase 6)
- ADAM23 (ADAM metallopeptidase domain 23)
- RPS8 (ribosomal protein S8)
- RPS17 (ribosomal protein S17)
- ZMAT3 (zinc finger matrin-type 3)
- PRKCA (protein kinase C alpha)
- ATP5F1E (ATP synthase F1 subunit epsilon)
- SERINC5 (serine incorporator 5)
- SLC30A1 (solute carrier family 30 member 1)
- BMPR2 (bone morphogenetic protein receptor type 2)
- WDR43 (WD repeat domain 43)
- TNFRSF10D (TNF receptor superfamily member 10d)
- DDX3Y (DEAD-box helicase 3 Y-linked)
- RPL12 (ribosomal protein L12)
- SPECC1 (sperm antigen with calponin homology and coiled-coil domains 1)
- PFN1 (profilin 1)

Decreased expression (100):
- CD55 (CD55 molecule (Cromer blood group))
- PDE4D (phosphodiesterase 4D)
- EFNA5 (ephrin A5)
- PSD3 (pleckstrin and Sec7 domain containing 3)
- CDH11 (cadherin 11)
- FN1 (fibronectin 1)
- HSP90B1 (heat shock protein 90 beta family member 1)
- ASPH (aspartate beta-hydroxylase)
- GDA (guanine deaminase)
- PDE10A (phosphodiesterase 10A)
- DST (dystonin)
- COL5A2 (collagen type V alpha 2 chain)
- LIMCH1 (LIM and calponin homology domains 1)
- RASSF8 (Ras association domain family member 8)
- ADAMTS6 (ADAM metallopeptidase with thrombospondin type 1 motif 6)
- CDH13 (cadherin 13)
- TRIO (trio Rho guanine nucleotide exchange factor)
- MAML3 (mastermind like transcriptional coactivator 3)
- PDLIM5 (PDZ and LIM domain 5)
- IGFBP3 (insulin like growth factor binding protein 3)
- SPOCK1 (SPARC (osteonectin), cwcv and kazal like domains proteoglycan 1)
- MYOF (myoferlin)
- PLCB1 (phospholipase C beta 1)
- NPAS2 (neuronal PAS domain protein 2)
- HSPA5 (heat shock protein family A (Hsp70) member 5)
- PITPNC1 (phosphatidylinositol transfer protein cytoplasmic 1)
- COL8A1 (collagen type VIII alpha 1 chain)
- KYNU (kynureninase)
- GAPDH (glyceraldehyde-3-phosphate dehydrogenase)
- ELL2 (elongation factor for RNA polymerase II 2)
- SRGAP1 (SLIT-ROBO Rho GTPase activating protein 1)
- FNDC3B (fibronectin type III domain containing 3B)
- DCBLD2 (discoidin, CUB and LCCL domain containing 2)
- DOCK4 (dedicator of cytokinesis 4)
- EPB41L3 (erythrocyte membrane protein band 4.1 like 3)
- NRCAM (neuronal cell adhesion molecule)
- SLC7A11 (solute carrier family 7 member 11)
- SPTBN1 (spectrin beta, non-erythrocytic 1)
- GBE1 (1,4-alpha-glucan branching enzyme 1)
- SMYD3 (SET and MYND domain containing 3)
- SEMA3A (semaphorin 3A)
- PRKN (parkin RBR E3 ubiquitin protein ligase)
- SLC38A2 (solute carrier family 38 member 2)
- AGAP1 (ArfGAP with GTPase domain, ankyrin repeat and PH domain 1)
- NT5C2 (5'-nucleotidase, cytosolic II)
- PCBP3 (poly(rC) binding protein 3)
- SH3KBP1 (SH3 domain containing kinase binding protein 1)
- CXCL8 (C-X-C motif chemokine ligand 8)
- FNDC3A (fibronectin type III domain containing 3A)
- TGFBR1 (transforming growth factor beta receptor 1)
- BASP1 (brain abundant membrane attached signal protein 1)
- NCOA7 (nuclear receptor coactivator 7)
- CANX (calnexin)
- RTN1 (reticulon 1)
- ABL2 (ABL proto-oncogene 2, non-receptor tyrosine kinase)
- P3H2 (prolyl 3-hydroxylase 2)
- FLNB (filamin B)
- SLC44A1 (solute carrier family 44 member 1)
- VCL (vinculin)
- CSGALNACT1 (chondroitin sulfate N-acetylgalactosaminyltransferase 1)
- SLC2A3 (solute carrier family 2 member 3)
- PLEKHA5 (pleckstrin homology domain containing A5)
- TM4SF1 (transmembrane 4 L six family member 1)
- ADGRD1 (adhesion G protein-coupled receptor D1)
- COL4A6 (collagen type IV alpha 6 chain)
- SLC39A8 (solute carrier family 39 member 8)
- ZEB2 (zinc finger E-box binding homeobox 2)
- SLC7A2 (solute carrier family 7 member 2)
- DYNC1H1 (dynein cytoplasmic 1 heavy chain 1)
- TBC1D8 (TBC1 domain family member 8)
- ATXN1 (ataxin 1)
- TFPI (tissue factor pathway inhibitor)
- SMAD2 (SMAD family member 2)
- SAMD4A (sterile alpha motif domain containing 4A)
- NEK7 (NIMA related kinase 7)
- CHL1 (cell adhesion molecule L1 like)
- PM20D1 (peptidase M20 domain containing 1)
- GPRC5A (G protein-coupled receptor class C group 5 member A)
- MFF (mitochondrial fission factor)
- DGKD (diacylglycerol kinase delta)
- CRIM1 (cysteine rich transmembrane BMP regulator 1)
- CYP1B1 (cytochrome P450 family 1 subfamily B member 1)
- GRAMD1B (GRAM domain containing 1B)
- GLIS3 (GLIS family zinc finger 3)
- PALLD (palladin, cytoskeletal associated protein)
- DOCK5 (dedicator of cytokinesis 5)
- NHS (NHS actin remodeling regulator)
- GFPT1 (glutamine--fructose-6-phosphate transaminase 1)
- MAP7 (microtubule associated protein 7)
- COL4A5 (collagen type IV alpha 5 chain)
- CTSC (cathepsin C)
- AKT3 (AKT serine/threonine kinase 3)
- HERC4 (HECT and RLD domain containing E3 ubiquitin protein ligase 4)
- PRKAA2 (protein kinase AMP-activated catalytic subunit alpha 2)
- RAB3B (RAB3B, member RAS oncogene family)
- BCAR3 (BCAR3 adaptor protein, NSP family member)
- EXT1 (exostosin glycosyltransferase 1)
- ITPRID2 (ITPR interacting domain containing 2)
- TXNRD1 (thioredoxin reductase 1)
- LDHA (lactate dehydrogenase A)
